Organism: Homo sapiens
Source: Harmonizome dataset LINCS L1000 CMAP Chemical Perturbation Consensus Signatures
Set type: small molecule perturbation
Association: gene-small molecule associations by differential expression of gene following small molecule perturbation
Measurement: gene expression by L1000 assay

Increased expression (303):
YME1L1, CNOT4, QRSL1, GDI2, SPI1, XAB2, FPGS, LRRC61, LILRP2, SLC1A4, MYT1L, PTPN18, SLC7A7, WAC, FGR, HK3, BORCS6, SWAP70, ESM1, CD37, ACTR3B, SHTN1, GSTK1, ABI1, GMIP,
SEPHS1, DDX25, SFMBT1, HDGFL3, LIMD2, LUC7L2, TOM1, MIR124-1HG, ANKRD26, KIAA0319, SYT17, CHST15, PCLO, NOL4, DCX, HCK, TPTE, PTPA, MAGEA8, TBC1D22B, CACNA2D2, QDPR, DBT, TLR5, XRCC3,
ZHX2, BCL7A, DPY19L2P2, TRABD, XIAP, SERPINB9, OSBPL10, COPE, KIN, FZD5, SSBP1, TPK1, BST2, APAF1, PRSS21, MBD5, N4BP3, SLC25A13, VIPR2, FCN1, VAMP8, TMEM209, PLEKHA2, NRXN1, TRA2B,
RAG2, MID1IP1, WFDC8, ADAM22, CHM, PNPLA4, ENPEP, NEURL1, HTR2A, EFEMP1, KANSL1L, SPTBN2, PPP1R17, GRK3, LPCAT3, FMNL1, BMI1, NAA80, KPNA4, TTN, MTPAP, STAG3, EPB41L1, PCGF1, DCAF15,
ARHGEF18, AZU1, SURF1, ETNPPL, MSRB2, NLRP2, TGFB1, SPR, IRAK4, NDUFA5, NUP205, AAK1, DNASE2, TMEM268, NDUFB2-AS1, MEG3, RHOB, SLC11A1, TXLNG, DDX41, GTPBP4, VPREB3, PACS1, PNMT, TBL2,
FTL, HTATIP2, TNPO3, APBB1IP, PNMA2, SULT1E1, SPOCK1, CDK5R1, ABCB8, ADCY2, MAP3K9, DLG4, BTBD8, KLF11, MAP3K1, ARHGAP4, SCN3B, THNSL1, NEBL, TBC1D9, GSR, IFT56, LILRB3, CACNB1, SH3GL2,
LOC202181, ADCY1, PTBP3, ZNF423, SORBS2, ARHGAP26, RBL2, HNRNPM, EFHD2, SV2B, KAT8, GABRG2, LILRA3, RNPEP, HP1BP3, PAX9, DDAH1, PGLS, CIAO3, NPTN, INO80B, BORCS8, TAF15, ZC2HC1C, ITFG1,
CTNNA2, ZNF248, UGCG, GNE, PRKAA2, CREBL2, LTF, WASL, ANGPT2, MAZ, HIRA, RNF19B, SPAG8, ERC2, KCNA4, PTGES3, ZMYND10, HNRNPD, ZC3H3, FABP6, GRK2, CD68, DGKB, SGCG, TCEAL2,
TNFRSF14, KLF2, TULP4, MRM1, CADPS2, PDS5B, NEUROD6, NBEA, S100A12, NKAIN1, PAK2, GRINA, LSP1, LGALS9, NCKAP1L, CFD, VRTN, NFATC2IP, FPR2, CD4, KCNB1, PVR, CCT8L2, ZNF480, RBM23,
SCAMP4, HMGN1, EREG, MAGEA12, PARD3, CCL23, IGSF9B, BEX1, EZR, CCP110, SP4, KMO, MAGEA4, PTPN6, SKI, GET1, LILRA2, UFC1, SLC15A2, LIMK1, ZNF544, ECHDC3, SERPINB8, GPSM3, ATRNL1,
SNU13, GLP1R, JCAD, SLC39A9, RAB11B, NCSTN, SYT1, LILRB2, RPH3AL, QSER1, CD302, TCF7L2, SDAD1, KCNJ4, XRCC6, ZBTB7C, ADGRA3, IBSP, GRIA3, PMS2P5, PGAM1, UPF2, ARHGAP12, FBXL5, FPGT,
VPS13B, GRM8, PPP1R26, ZNF415, FOXA1, PRICKLE3, PIK3R1, CACNG3, CORO7, KRT19, PHF21A, ZNF580, PPM1H, NCF2, DNAJC1, TMSB15A, RNPEPL1, LNPEP, SH2B2, PTGER1, GASK1B, RGS7, ZNF257, GNG3, DMC1,
PAGE4, ADAMTS8, TNFSF10

Decreased expression (255):
MMP2, JAM3, HOPX, MPZ, HOXC11, CCNL2, CDH1, KRT9, EMILIN1, DDR2, HTR3A, SNX29, PCOLCE, SMPD1, HAUS5, HERC3, GPR183, KAT2A, STK17A, CHD1L, SCNM1, FSCN1, CHI3L1, GBX1, LMTK1,
PRRX1, S100B, FAM30A, TNFRSF25, ZSWIM1, ING4, ZBTB44, RING1, SPRY1, UGT2B15, ABCD4, PLEKHA4, TNFRSF13B, TYRP1, DPP4, ITM2C, CADM3-AS1, TYRO3, PARP11, EFS, FNDC4, SNORA21, HOXC5, WT1-AS, RGS1,
DSC1, FUT8, SH3PXD2A, CAPN11, PNLIPRP1, TNS2, P2RY6, CRTC1, SV2A, CIDEA, ENGASE, GMPS, APBB3, MRPL41, SNX1, CEACAM3, AVIL, IL37, SKIC3, DYRK4, ROBO3, ARHGAP22, ZIC1, KLK7, CLINT1,
UQCRQ, REEP5, CEP41, SERPINB7, GYPC, EEF1AKMT3, GLT8D2, AMT, PIAS3, ACTR5, COA1, MROH7, KLHL3, SHOX2, HAPLN2, MRC2, SEC14L5, BACE1, ACAD8, NPLOC4, COQ6, PCCA, HGFAC, MYH4, DVL3,
CYTL1, CD47, XCR1, ELP5, TRAT1, FBN1, EBLN2, HDAC3, MMP3, IL6R, LAD1, DPAGT1, GABRE, LORICRIN, CRYGB, CUL5, SUCLG1, LMNA, TET3, GRHL2, RGL1, CSAD, FA2H, SCN4A, STAP2,
AVP, PCDHGC3, ZNF835, BNC2, SOD3, H2AC18, KLK8, CALML3, FGF1, FGFR1, COL6A1, IL22RA1, NOD1, RHBDF1, CEL, MMP1, HLA-DOB, SPINK1, PAFAH1B2, SLC6A12, NKTR, CHAT, BTG2-DT, XYLT1, CORO2B,
MED31, EFEMP2, MC3R, ANPEP, IDH2, SNRPA1, FCGR2B, RGS17, CLIP3, CTSK, HARS1, REST, MAP7D1, BEAN1, RBM19, TSC2, LDOC1, ZBED2, PI4KB, ACSS3, CACNA1H, SH3TC2, SRSF5, GFRA3, URI1,
SOX10, CD9, GALR3, H1-6, IFFO1, KCNK5, OTOR, TACO1, PDHA1, F2RL2, ATP10B, ZFHX4, CST6, POU6F1, SRPX, TTYH1, LPIN1, CDK5RAP1, PEX3, POGLUT1, GOLGA8A, RHOH, RBMX2, ADAM28, ZNF211,
MEOX2, H1-2, GPR3, MAST4, LIMA1, RAB40B, GPR171, CAMLG, CYP2E1, EOLA2, TACR1, ADAM20, EPS8, WDR45B, BNIP1, SRSF6, CCHCR1, RNF114, DHFR, ESRP2, C1orf21, REXO2, SLCO1A2, PRPH2, CTRB2,
ITM2A, EXOSC9, CD33, WDR26, BATF3, PPIEL, TPCN1, PPP1R2C, MAPKBP1, EMC6, FBXW10B, TTC39A, PAX1, NKX2-2, PART1, SMTN, CITED1, ANK2, ANO10, FSCN3, WDR59, IVL, SUMO1, FN3KRP, PTPN22,
FAM171A1, C11orf68, EIF1AY, KLHDC8A, SH2B1

Gene set: BRD-K96250732
